# BRD-K87300242

Organism: Homo sapiens
Source: Harmonizome dataset LINCS L1000 CMAP Chemical Perturbation Consensus Signatures
Set type: small molecule perturbation
Association: gene-small molecule associations by differential expression of gene following small molecule perturbation
Measurement: gene expression by L1000 assay

Increased expression (3):
TAS2R4 CD27 RANBP17

Decreased expression (5):
ADAM10, MINDY2, PSMD4, NFATC3, RHOG
